Set: Markers Of Trochlear Nucleus In Mesencephalon PMID22996553
Species: Mus musculus
Database: Enrichr library HDSigDB Mouse 2021
Study: PMID:22996553
Set type: gene signatures collected for Huntington's disease research
Resource: https://www.hdinhd.org/

Genes (266):
Slc5a7, Tmem120b, Epha6, Celsr1, Xk, Esrrg, Phf12, Slc67a1, Spats2, Kcna3, Marchf3, Slc7a14, Lrrc38, Phyhip, Chrna2, Ephx4, Abra, Eppk1, Tomm34, Ahnak2, Slc35f2, Slc45a4, Cfap61, Fgf18, Cabp1,
Lag3, Pcdh12, Phlda2, Rimkla, Cd151, Ncoa7, Fstl4, Gng12, Scn1b, Trhr, Mybpc3, Alpk1, Lrrc49, Map3k9, Lcn15, Nphp4, Anxa2, Ttc39c, Sntg2, Insl3, Tmem176a, Acan, Hapln4, Tlcd3b, Iglon5,
Gpat3, Pvalb, Gucy1a2, Kcnn1, Alkal2, Ttc39a, Kcna1, Slc20a1, Chat, Fabp3, Ablim2, Prune2, Ppp1r14c, Nefh, Sigirr, Trim36, Tpd52l1, Scn4b, Jak1, Lgi3, Nrp1, Tdrd1, Epb41, Rom1, Zfyve28,
Tcirg1, Sptssb, Rerg, Glrx2, Pimreg, Shc3, Hebp2, Cdh12, Paqr9, Prps2, Sh3gl2, Shd, Arhgef3, Lmo1, Plcd4, Mpp3, Gramd1b, Mmel1, Mnx1, Irx6, Eif5a2, Mthfd2, Fndc4, Tns1, Esrra,
Ccdc42, Sohlh1, Cox7a1, Gnal, Pla2g3, Cotl1, Kcns1, Acly, Igfbp2, Asap3, Tmem176b, Kcnab1, Ndel1, Lcp1, Rhobtb2, Prss3l, Stac2, Pomgnt2, Npr3, Sema5b, Ptpn4, Cplx1, Zmat4, Kcnj14, St8sia4,
Kcnk15, Adam23, Igsf21, Tm6sf1, Kif5a, Neurl1b, Ppp1r1c, Cdr2l, Ppm1e, Fndc10l, Spsb1, Slc35f3, Lgals8, Susd2, Mlip, Slc16a7, Slc16a6, Emc10, Calca, Aim2, Sncg, Snn, Ppp4r4, Epb41l3, Ccdc184,
Pcbp3, Cdhr1, Sema7a, Tll1, Btnl9, Dgkd, Ano5, Nefm, Rgs7bp, Dennd1b, Hspb6, Isl1, Fam13a, P2ry2, Fgf9, Ryr2, Mcam, Eya1, Prkag2, Tyrp1, St8sia5, Prph, Adprhl1, Spp1, Cacna1h,
Lancl3, Pim1, Hspb7, Slc18a3, Tmtc1, Nat8l, Ryr3, Cacna2d3, Epn3, Stc2, Wnt7b, Sv2c, Bag3, Tifa, Ptpn3, Sel1l3, Pcnx2, Vamp1, Lrrc52, Vat1l, Lhx6, Vangl1, Lman1l, Sgpp2, Tmem70,
Prss12, Patj, Tnfrsf12a, Kcnc4, Rasgef1b, Ccl11, Tincr, Kcnma1, Ulbp1, Cga, Hcn1, Wnt11, Mast1, Cabp7, Cidea, Cenpk, Ppm1j, Card9, Ctsz, Scn8a, Kcnj3, Kcnk12, Nxph3, Tesc, Pdgfd,
Nefl, Palm3, Ecel1, Idh3g, Fmn1, Adcy9, Cenpu, Oxr1, Rxrg, Try5, Rab3d, Cyp24a1, Hspb8, Adra1d, Ankef1, Itga7, Dok7, S100a10, Fam167b, Cpt1a, Tmx4, Klk7, Atp2b3, Syt2, Atp2b1,
Uts2, P2rx6, Asb13, Ywhah, Slc47a1, Kcnk1, Slit3, Lonrf1, Plekhg5, Cdca2, Asphd1, Syne4, Pdk3, Vstm2a, Tesl2, Gpnmb
